LJP005 PC3 24H-WH-4-025-10
Homo sapiens, Enrichr library LINCS L1000 Chem Pert

Set type: genes differentially expressed after treatment with a drug or compound
Resource: https://clue.io/

Up-regulated or higher (81):
ACAT2, ACOT13, AGR2, ALDH1A1, ALDOB, AOC1, BHLHE40, CAPN1, CCL5, CD24, CD38, CFI, CHI3L1, CLIC3, CLU, CRYBG1, CXCL11, CYP51A1, DDIT4, DHCR24, DHCR7, DLK1, DUSP1, DUSP5, DYNLT3,
FADS1, FDFT1, FDPS, G0S2, GLRX, GPX3, GSN, GZMB, H1-2, H2AC6, H2BC5, H2BC8, HMGCR, HMGCS1, IDH1, IDI1, IFITM1, INSIG1, ITM2C, KRT19, LDLR, LPIN1, MAFF, MMP1, MSMO1,
NEU1, OLFM4, PDZK1, PDZK1IP1, PERP, PGD, PHLDA1, PLA2G2A, PRSS3, RARRES1, S100P, SC5D, SCD, SERPINA1, SERPINB1, SERPING1, SLAMF7, SQLE, TBC1D9, TCN1, TMEM135, TMEM41B, TNNT1, TSPAN13, TSPAN8,
TST, TXNIP, VAV3, VDAC1, WASHC4, ZNF185

Down-regulated or lower (25):
- ABCC5 (ATP binding cassette subfamily C member 5)
- AGPAT5 (1-acylglycerol-3-phosphate O-acyltransferase 5)
- CCDC86 (coiled-coil domain containing 86)
- EFEMP1 (EGF-like fibulin extracellular matrix protein 1)
- FST (follistatin)
- HEY1 (hes related family bHLH transcription factor with YRPW motif 1)
- IGFBP3 (insulin like growth factor binding protein 3)
- LBH (LBH regulator of Wnt signaling pathway)
- MAF (MAF bZIP transcription factor)
- MAP1B (microtubule associated protein 1B)
- MCCC2 (methylcrotonyl-CoA carboxylase subunit 2)
- NOP56 (NOP56 ribonucleoprotein)
- NRN1 (neuritin 1)
- NVL (nuclear VCP like)
- PEG10 (paternally expressed 10)
- PIEZO2 (piezo type mechanosensitive ion channel component 2)
- PRKD3 (protein kinase D3)
- RIOX2 (ribosomal oxygenase 2)
- SMAD1 (SMAD family member 1)
- TCFL5 (transcription factor like 5)
- TFRC (transferrin receptor)
- TGFBI (transforming growth factor beta induced)
- TNFRSF11B (TNF receptor superfamily member 11b)
- TYRP1 (tyrosinase related protein 1)
- UBE2S (ubiquitin conjugating enzyme E2 S)
